Organism: Homo sapiens
Source: Harmonizome dataset NIBR DRUG-seq U2OS MoA Box Gene Expression Profiles
Set type: drug perturbation
Association: gene-drug perturbation associations by differential expression of gene following drug perturbation
Measurement: gene expression by RNA-seq

Increased expression (23):
ELOB RPS13 RPL31 RHOG VIM TUBA1A TUBA1B PQBP1 RPL34 UBC FAU CDC20 RPS8 PPDPF RPL7A TMBIM6 RPS17 RPS23 NACA ATP5PO COX4I1 LGALS1 GSTP1

Decreased expression (9):
- NUP188 (nucleoporin 188)
- EEF2 (eukaryotic translation elongation factor 2)
- PPP2R1A (protein phosphatase 2 scaffold subunit Aalpha)
- HNRNPA2B1 (heterogeneous nuclear ribonucleoprotein A2/B1)
- VPS72 (vacuolar protein sorting 72 homolog)
- RAB33B (RAB33B, member RAS oncogene family)
- TLN1 (talin 1)
- TAGLN2 (transgelin 2)
- FKBP4 (FKBP prolyl isomerase 4)

Set: AC-19-TH24_10uM
Dose=10uM, Vigabatrin, GABA Aminotransferase Inhibitors targeting ABAT (Novartis, 5665)
Link: https://pubchem.ncbi.nlm.nih.gov/compound/5665
